# CPC008 HEPG2 6H-ncgc00185087-01-10.0

Organism: Homo sapiens
Source: Enrichr library LINCS L1000 Chem Pert
Set type: genes differentially expressed after treatment with a drug or compound
Resource: https://clue.io/

Up-regulated or higher (41):
- MAT2A (methionine adenosyltransferase 2A)
- BAG4 (BAG cochaperone 4)
- NTRK2 (neurotrophic receptor tyrosine kinase 2)
- ALDH1A2 (aldehyde dehydrogenase 1 family member A2)
- HDAC6 (histone deacetylase 6)
- ADAR (adenosine deaminase RNA specific)
- LEPR (leptin receptor)
- RSU1 (Ras suppressor protein 1)
- RASGRF1 (Ras protein specific guanine nucleotide releasing factor 1)
- DDB2 (damage specific DNA binding protein 2)
- HEATR1 (HEAT repeat containing 1)
- MTMR7 (myotubularin related protein 7)
- MEIS3P1 (Meis homeobox 3 pseudogene 1)
- HYOU1 (hypoxia up-regulated 1)
- DLEC1 (DLEC1 cilia and flagella associated protein)
- CCDC92 (coiled-coil domain containing 92)
- HLTF (helicase like transcription factor)
- ASF1A (anti-silencing function 1A histone chaperone)
- ATP5PD (ATP synthase peripheral stalk subunit d)
- COPZ1 (coat protein complex I subunit zeta 1)
- ZZEF1 (zinc finger ZZ-type and EF-hand domain containing 1)
- NR1H2 (nuclear receptor subfamily 1 group H member 2)
- ACSBG1 (acyl-CoA synthetase bubblegum family member 1)
- CA4 (carbonic anhydrase 4)
- ARHGAP11A (Rho GTPase activating protein 11A)
- RAB3GAP2 (RAB3 GTPase activating non-catalytic protein subunit 2)
- NCR3 (natural cytotoxicity triggering receptor 3)
- NBR1 (NBR1 autophagy cargo receptor)
- KIF18B (kinesin family member 18B)
- GDF10 (growth differentiation factor 10)
- ENDOU (endonuclease, poly(U) specific)
- GP9 (glycoprotein IX platelet)
- CCL18 (C-C motif chemokine ligand 18)
- HTR5A (5-hydroxytryptamine receptor 5A)
- APOE (apolipoprotein E)
- IMPDH1 (inosine monophosphate dehydrogenase 1)
- MAP2K2 (mitogen-activated protein kinase kinase 2)
- CAPG (capping actin protein, gelsolin like)
- ANXA2P2 (annexin A2 pseudogene 2)
- LMX1B (LIM homeobox transcription factor 1 beta)
- GNL3L (G protein nucleolar 3 like)

Down-regulated or lower (51):
- AAGAB (alpha and gamma adaptin binding protein)
- AAK1 (AP2 associated kinase 1)
- ABCD3 (ATP binding cassette subfamily D member 3)
- ACHE (acetylcholinesterase (Yt blood group))
- ACTR5 (actin related protein 5)
- AGRN (agrin)
- ALDH6A1 (aldehyde dehydrogenase 6 family member A1)
- AMIGO2 (adhesion molecule with Ig like domain 2)
- AMPD1 (adenosine monophosphate deaminase 1)
- AMPD2 (adenosine monophosphate deaminase 2)
- AP2S1 (adaptor related protein complex 2 subunit sigma 1)
- ATF7IP (activating transcription factor 7 interacting protein)
- ATP6V1D (ATPase H+ transporting V1 subunit D)
- CCDC25 (coiled-coil domain containing 25)
- CCNC (cyclin C)
- CDK1 (cyclin dependent kinase 1)
- CDV3 (CDV3 homolog)
- CEP104 (centrosomal protein 104)
- CFLAR (CASP8 and FADD like apoptosis regulator)
- CHML (CHM like Rab escort protein)
- CNDP2 (carnosine dipeptidase 2)
- COL11A2 (collagen type XI alpha 2 chain)
- DCAF8 (DDB1 and CUL4 associated factor 8)
- DCUN1D4 (defective in cullin neddylation 1 domain containing 4)
- DNAJC4 (DnaJ heat shock protein family (Hsp40) member C4)
- DNAJC9 (DnaJ heat shock protein family (Hsp40) member C9)
- EPOR (erythropoietin receptor)
- GJD2 (gap junction protein delta 2)
- GNA11 (G protein subunit alpha 11)
- ICAM3 (intercellular adhesion molecule 3)
- IFNA2 (interferon alpha 2)
- IGHM (immunoglobulin heavy constant mu)
- IPO7 (importin 7)
- IPPK (inositol-pentakisphosphate 2-kinase)
- IQCH (IQ motif containing H)
- KIAA0753 (KIAA0753)
- KLHL27 (kelch like family member 27)
- NOP14-AS1 (NOP14 antisense RNA 1)
- NRIP3 (nuclear receptor interacting protein 3)
- NUP62 (nucleoporin 62)
- PLA2G2E (phospholipase A2 group IIE)
- PPIB (peptidylprolyl isomerase B)
- PPID (peptidylprolyl isomerase D)
- PRKAR1A (protein kinase cAMP-dependent type I regulatory subunit alpha)
- PSORS1C2 (psoriasis susceptibility 1 candidate 2)
- PTPN13 (protein tyrosine phosphatase non-receptor type 13)
- SATB1 (SATB homeobox 1)
- SMYD3 (SET and MYND domain containing 3)
- TNFRSF11B (TNF receptor superfamily member 11b)
- WDR83OS (WD repeat domain 83 opposite strand)
- ZFAND5 (zinc finger AN1-type containing 5)
